# NCK1

Organism: Homo sapiens
Source: Harmonizome dataset CM4AI KOLF21J CRISPRi Gene Perturbation Atlas
Set type: gene perturbation
Association: gene-gene perturbation associations by differential expression of gene A following perturbation of gene B
Measurement: gene expression by RNA-seq

NCK adaptor protein 1. The protein encoded by this gene is one of the signaling and transforming proteins containing Src homology 2 and 3 (SH2 and SH3) domains. It is located in the cytoplasm and is an adaptor protein involved in transducing signals from receptor tyrosine kinases to downstream signal recipients such as RAS. Alternatively spliced transcript variants encoding different isoforms have been found. [provided by RefSeq, Jun 2010] (NCBI Entrez Gene Database, 4690)

Increased expression (238):
USP26 LILRB3 SSTR3 MYCT1 GIMAP4 SLC39A4 TRPV2 BAAT BSX C1orf146 MROH2B CEP295NL APOA2 GJA10 SERPINA10 HEATR9 IL22RA1 PON3 PKP1 ZNF467 IL5RA OR10A2 SLC25A41 CABS1 PSCA
LRRIQ4 CCDC87 CCDC83 BTBD18 BTBD19 ST8SIA4 GALP PSD2 LKAAEAR1 SPINT4 NEUROD2 FGF7 NWD2 RNF39 S100A2 COL15A1 HBZ CRYGB OXT MMP20 ATOH1 CORO6 MYO1A ZAP70 ASCL5
ABCC9 TNS1-AS1 ALX1 DNAAF1 ASB11 SPRR2E LMNTD1 TMPRSS5 TMPRSS4 GRAP RASD1 OR52E5 CCER2 CAPN3 OPRM1 C1orf232 CFAP97D2 SMIM31 CFAP107 LOC122539214 MYOCOS SMIM41 ZNF79 TMOD4 MCHR2
MAGIX CD70 ERVFRD-1 C5orf52 WDR38 PCDHA6 LBHD1 SYCP2 TMPRSS11D HRH4 FOXQ1 UPK3B AMHR2 LRIT3 OR2A12 LAMA4 TUBA4B CNGA4 HNF1B NPIPB8 TAS1R1 SAMD15 CACNG2 C6orf118 KCNT1
ZNF284 DMTN IL21R WFDC8 HPD CYS1 CGB2 FAM209A SERPINA5 GTF2A1L ZNF843 KLF2 BTNL8 GSTT2B PRSS53 RUMY3 IL12A FCN3 CPO BLID NGB MORC1 ZNF703 ASTL CHRNA6
MYH7B CALY MOBP SERPINB8 ADAM18 CNR2 LRRN4 TTC22 SMPD1 TCAP CD27 LHX5 SAMD7 IL9R MYF5 ACSBG2 VAV1 GPR62 PRTN3 ATP10B IDI2 UPK1A CALML6 GCM1 BPIFC
IFNK ST18 TEX35 PHOX2A FOXP3 POTEG SLC51B PXT1 CHRM4 ZNF534 CHAD FGF10 SDSL TMIGD2 OR52I2 SOX30 DNAJC22 POTEI CARD9 NKPD1 SLC34A1 POU3F2 PADI4 VENTX MATN4
ZNF692 NTSR1 ZNHIT6 RNASEH2C ST3GAL2 CHD3 CCNA1 DDIT3 KLHL10 FAM162A HDAC6 KIF12 AFMID TBC1D23 SDHAF2 FTL MYO1D CD302 MLXIPL SPATA13 GTF2H1 SDHAF4 B3GALNT2 CLEC19A RBM38
TSC22D2 ADSS1 NPIPB2 SHOC1 LLPH AP4B1 TEK REXO4 CCT7 PROB1 SERPINF2 HPS6 ZIC1 FAM222A EPSTI1 PEX3 WDR44 SEC13 HDAC9 DBNDD1 AFF2 SLC39A6 IQCB1 DHRS4 HTR1F
SNRPD2 DCTN1 TMC1 GDF11 KIF13A KCNH4 SLCO5A1 PLAU UXT MSANTD4 SLC2A4RG PLD2 ZNF283

Decreased expression (100):
C9orf43, QSER1, SIRT4, TGFB2, TRIM22, TSLIG3C, H3C1, NOTCH2NLA, ZNF597, RIPOR3, MATCAP1, TEF, BTN1A1, BSND, GNLY, NOS2, LRRC55, TEX38, ZNF804A, DNAH2, PTGER2, ALDH1A1, PSD4, GLB1L, TNMD,
CHD5, SHISA3, AURKC, FAM167B, IL4I1, DCDC2B, CLTRN, SLCO2B1, ARL9, CCDC198, INSL6, ERVV-2, DUSP29, NHLRC1, OR2AT4, ULBP1, KLHL9, DPRX, FAM3B, CAMK2A, CRLF2, TDRD10, CD52, FAM78A, UFSP1,
CLVS2, POLR2J3, SCAPER, RSAD1, ZNF160, ELF1, ZNF256, PANK4, ZNF496, ACBD7, PCNX1, HAS2, ACCS, TOX3, FLRT1, LRRC28, ZNF85, FBXL5, AKR1C3, BEX4, BCAR3, SCML1, CNOT4, TXNL4B, ABCD1,
ADGRL1, DNAI3, PLAGL2, DPYSL4, SEMA4A, RETREG3, CLPX, ALMS1, CHIC1, PPP2R2D, CDH13, TMBIM6, TRAPPC9, NPDC1, TMEM187, PUDP, FMN2, HNRNPUL2, STARD13, LNP1, TNFSF12, RBM5, MYCBP, GLOD4, ACO2
